# CRCGN015_MCF10A.TP53.M_24H:G09

Organism: Homo sapiens
Source: Harmonizome dataset Carcinogenome Chemical Perturbation Carcinogenicity Signatures
Set type: small molecule perturbation
Association: gene-small molecule perturbation associations by differential expression of gene following small molecule perturbation
Measurement: gene expression by L1000 assay

2-chloroacetophenone 11.33 um perturbation at 24 h in MCF10A.TP53.M (Carcinogenome)

Increased expression (19):
- CCP110 (centriolar coiled-coil protein 110)
- PPARG (peroxisome proliferator activated receptor gamma)
- WFS1 (wolframin ER transmembrane glycoprotein)
- STK10 (serine/threonine kinase 10)
- GATA2 (GATA binding protein 2)
- ABL1 (ABL proto-oncogene 1, non-receptor tyrosine kinase)
- ACLY (ATP citrate lyase)
- EBF2 (EBF transcription factor 2)
- GFOD1 (Gfo/Idh/MocA-like oxidoreductase domain containing 1)
- MELK (maternal embryonic leucine zipper kinase)
- TAC1 (tachykinin precursor 1)
- PDLIM1 (PDZ and LIM domain 1)
- CENPE (centromere protein E)
- KRTAP5-2 (keratin associated protein 5-2)
- PCNA (proliferating cell nuclear antigen)
- GSTM5 (glutathione S-transferase mu 5)
- HLA-DRB4 (major histocompatibility complex, class II, DR beta 4)
- ABHD4 (abhydrolase domain containing 4, N-acyl phospholipase B)
- ABCA8 (ATP binding cassette subfamily A member 8)

Decreased expression (9):
- TNIP1 (TNFAIP3 interacting protein 1)
- CTNND1 (catenin delta 1)
- DCK (deoxycytidine kinase)
- MTERF3 (mitochondrial transcription termination factor 3)
- FAIM (Fas apoptotic inhibitory molecule)
- DECR1 (2,4-dienoyl-CoA reductase 1)
- CHMP7 (charged multivesicular body protein 7)
- LPGAT1 (lysophosphatidylglycerol acyltransferase 1)
- MTFR1 (mitochondrial fission regulator 1)
